Set: CPC007 A549 6H-BRD-A06664848-10.0
Species: Homo sapiens
Database: Enrichr library LINCS L1000 Chem Pert
Set type: genes differentially expressed after treatment with a drug or compound
Resource: https://clue.io/

Up-regulated or higher (51):
ARHGAP33 ARMH3 GPR22 ZRSR2 GRM4 ART3 ATP6V1A HEMK1 ZYX ZSCAN12 ZNHIT1 ARHGAP35 ATP6V0E1 ABR FDPS CENPS CDH3 FZD9 ACTG1 C2CD5 UTP25 POLR2I CMPK1 TRIM13 ATP5PD
NCR1 ASRGL1 AURKA BAHCC1 EN1 HDAC6 ZSCAN16 CPNE3 SNCA ZPBP COIL CA4 TBC1D1 INTS9 FAM149B1 USP7 DLEC1 IGHM NOS3 PGAM1 GJB5 AP1M2 ADCY2 ZZEF1 FKBP1A
BEX4

Down-regulated or lower (26):
EGFR, RNPS1, PRLH, IMPG1, MELK, DDX27, VPS26C, BTN2A1, ALX1, CCND3, AAK1, TIMM9, ANKRD36BP2, COMT, PHC1, SYPL1, DNAI2, ABCB6, ITCH, ANK2, CAPRIN1, WWC2, ABCB9, YRDC, STMN1,
ATF4
